# Bisphenol Depressive-Like Neurotransmitter Neuroactive GSE102849 1

Organism: Mus musculus
Source: Enrichr library RNAseq Automatic GEO Signatures Mouse
Set type: genes differentially expressed between conditions of a GEO RNA-seq study

Up-regulated or higher (250):
4933430I17Rik Grp A430033K04Rik Abhd11 Actl6b Adrm1 Alkal2 Alkbh7 Alpk3 Alyref Anapc13 Ap2m1-ps Apoe Atp5f1e Atp5if1 Atp6v1f Aurkaip1 B3gnt2 B4galt4 Bag1 Bex1 Bex2 C1ql3 Cactin Calb2
Cbx3-ps6 Ccdc124 Ccdc25 Ccne1 Cd300ld4 Cdc37 Cdca3 Cdk11b Cdk2ap1rt Cebpa Cfap20dc Cfap298 Ch25h Chmp2a Ciz1 Coq5 Corin Cotl1 Cox7b Ctrc Ddit4 Ddx4 Dnajb12 Dnajc7 Dnajc8
Dnttip2 Drg2 Dscam Dtd1 Edf1 Eif3d Emc4 Emx2 Eno1b Exoc7 Faap20 Fabp5 Fam171a2 Fam222b Fdft1 Fkbp5 Fkbpl Fosl2 Gadd45g Gadd45gip1 Gdap1l1 Gm10108 Gm10157 Gm10221 Gm10241
Gm10273 Gm10409 Gm10557 Gm11852 Gm12338 Gm12960 Gm13414 Gm13835 Gm14057 Gm14494 Gm15429 Gm16550 GM17305 Gm2381 Gm2541 GM26602 Gm42791 Gm43096 Gm43555 Gm43802 Gm45140 Gm4617 Gm5124 Gm5559 Gm5869
Gm6863 Gm8108 Gm8325 Gm8956 Gm9830 Gp1bb Gstp1 Gtf2f1 Gvin1 H1f10 H2ac19 Hddc2 Hdgfl2 Hmox2 Hp1bp3 Hspa9 Htr2a Idi1-ps1 Ifit3 Ifitm3 Ik Irs4 Isca2 Jdp2 Kansl2-ps
Kat2a Kcnip3 Kdelr2 Kifc5b Kirrel3 Knop1 Krt9 Leo1 Lmln Lonp1 Lpin3 Lrrc4b Mad1l1 Manbal Map3k6 Mea1 Mrpl41 Mt1 Mt2 Myl6 Nagpa Ndufa12 Nedd8 Nefm Nek3
Ngef Nkain1 Nol7 Nono Nop14 Nop16 Nop56 Nosip Nostrin Nsa2 Nucleolin Nudt9 Oas1a Oaz2 Ogfr Or10ad1 Pakap Palm Parn Pdap1 Pde1b Pes1 Pet100 Pfdn1 Pglyrp1
Phax Pinx1 Pm20d2 Polr2e Polr3gl Pou2f3 Ppp1ccb Pqbp1 Prkcsh Prmt7 Psmc1 Psmc3 Psmc4 Pstpip2 Rad51ap1 Ramp2 Rbm10 Rftn1 Rgs9 Rnaseh1 Rp9 Rpl17 Rpl19 Rpl21 Rpl35rt
Rpl41 Rpp25 Rps6-ps4 Rrp1 Rrp9 Rufy1 Sardh Sart1 Scg2 Sf3b2 Sik1 Smarcd1 Smyd2 Srp68 Sst Stk32c Sugp1 Syf2 Syt5 Tada3 Taf7 Taf9 Tceal3 Tceal6 Thra
Tmeff2 Tomm7 Trim41 Tspyl2 Tubg1 Txn2 Ubald1 Usf2 Usp51 Vav3 Vegfb Vgll3 Vps45 Vti1b Wbp11 Wbp2 Wdr5 Wdr55 Zc3h4 Zcchc17 Zcchc8 Zfp747l1 Zfp853 Zfp952 Zscan2

Down-regulated or lower (250):
1700024J04Rik, 4930447C04Rik, Abca1, Accs, Adat3, Adgb, Adissp, Ahdc1, Akap13, Akr1b10, Aox1, Ap1s3, Apbb2, Ark2c, Atf2, AW822252, B130006D01Rik, Bmpr1a, Bpnt2, C5ar1, Ca2, Cacna1f, Cars2, Catspere2, Cav2,
Ccdc3, Cd109, Cd300ld5, Cdc25b, Cdc42ep1, Cdc50c, Cdk15, Cfap157, Cfap77, Chic2, Ckm, Cmah, Cntnap5c, Cog5, Col12a1, Col7a1, Cpa6, Crebzf, Ctcfl, Cyp2j12, Diablo, Dnah12, Dnah3, Drc10, Dthd1,
Dtl, Duxbl1, Edem1, Eif1ad19, Eif1ax, Elavl1, Enkur, Eno4, Entpd5, Entpd7, Epha3, Erbb4, Ermn, Evi2, Fam167a, Fam199x, Fam216b, Fam241a, Fbxo30, Fhl1, Gatd1, Gbgt1, Gemin6, Ghrl, Gk,
GM10172, Gm10406, Gm10563, Gm11110, Gm11225, Gm12070, Gm13340, Gm14308, Gm14391, Gm15304, Gm15515, Gm18775, Gm19085, Gm19963, Gm20449, GM28048, Gm29013, Gm3752, Gm38393, Gm42718, Gm42785, Gm43587, Gm4459, Gm45105, Gm5444,
Gm6882, Gm8823, Golga5, Gpc2, Gpd1l, Gpr157, Gpr37l1, Gpr45, Grik5, Grip2, H2-Q2, H2-T24, H4c12, Hars2, Hes5, Hspa1b, Ide, Ids, Ift80, Il7, Kif21b, Kirrel1, Klf3, Klf7, Klre1,
Kti12, Lca5l, Lime1, Lims1, Lrrc39, Lrrc43, Lrrc9, Ly86, Magt1, Mansc4, Map3k15, Map6d1, Marchf7, Medag, Meltf, Msi2, mt-Nd1, mt-Nd4l, mt-Nd6, Muc6, Myb, Mybph, Mylip, Neto2, Nfat5,
Nfatc2, Nme4, Noct, Nppa, Nr4a3, Nrsn2, Nufip2, Nup210l, Nxt2, Odad1, Ogt, Onecut2, Ooep, Pabpn1, Paqr5, Pcdha1, Pcdhac1, Pde3b, Pde6g, Pecam1, Phyhd1, Pi15, Pigm, Pkib, Plpp4,
Plscr4, Podxl, Pole4, Ppp1cc, Prok2, Prps1l3, Prr5l, Ptpn23, Pwwp3b, Qki, R3hdm2, Rab28, Rad54b, Rbm15, Rere, Rgs5, Rnps1-ps, RP23-145I16.3, RP23-453P1.2, Rpl17-ps5, Rpl23a-ps3, Rtl1, Scd1, Scin, Sco2,
Sebox, Sfrp4, Slc1a2, Slc25a36, Slc38a6, Slc39a12, Slfn8, Slitrk6, Sntn, Sppl2a, Spring1, Strip2, Sult2a8, Taok3, Tex52, Tial1, Tincr, Tjp3, Tmem181b-ps, Tmem192, Tmem229a, Tmem278, Tmem39a, Tmem65, Tnfrsf26,
Tor1aip1, Trmt5, Trpv6, Ttc14, Tvp23b, Tymp, Tyw5, Uggt2, Ugt8a, Uox, Usp24, Usp3, Uty, Vsig10l, Vwa7, Wdr93, Zbbx, Zbtb44, Zdhhc17, Zfp709, Zfp770, Zfp808, Zfp950, Zic3, Zpbp

Study: GSE102849
